Set: Delamanid_NCI-H2030
Species: Homo sapiens
Database: Harmonizome dataset Tahoe Therapeutics Tahoe 100M Perturbation Atlas
Description: Delamanid perturbation in NCI-H2030 cell line (Tahoe Therapeutics)
Set type: drug perturbation
Association: gene-drug perturbation associations by differential expression of gene following drug perturbation
Measurement: gene expression by RNA-seq

Increased expression (100):
FTH1, EEF2, ACTG1, CALR, TPM3, RPS4Y1, P4HB, AKAP12, SAMD4A, HSPA8, FGB, PPP1R15A, FLNB, APP, ADM, MYH9, FLNA, RPL3, IGFBP3, CCNL1, COPA, SRRM2, MCL1, FMNL2, SPTBN1,
PPP3CA, UBASH3B, BRD2, CMIP, POLR2A, PYGL, RPL4, EEF1G, ACTN1, SPAG5, SMOC1, ANKRD11, MACF1, THBS1, PRPF8, SUPT5H, POTEF, TMSB4X, HDGF, EIF4A1, DDX39B, PRRC2A, RBM8A, SF3A1, DDIT4,
HLA-B, DNAJC5, SFTPA2, SEC23A, SDC4, EIF4B, SMAD3, KTN1, TPM4, MAPRE1, HNRNPA1, HSPA9, JUN, RPL7A, CASC3, KCNMA1, YWHAZ, MSN, EGFR, HLA-C, MEF2D, PLEC, PTMA, LAMC2, FOSB,
HIVEP2, EIF4H, GFPT1, APLP2, HLA-A, DYNC1H1, DCTN1, ARHGAP26, PNN, NDRG1, HNRNPA3, USP36, THRAP3, YBX1, VEGFA, CCNY, HYOU1, EIF3A, MAP4K4, ANGPTL4, HNRNPH3, CRIM1, EGR1, CTBP2, TMED9

Decreased expression (100):
FTL, GAPDH, HSPA5, TFPI2, PDE4D, TXNRD1, VIM, TMSB10, PM20D1, RPLP1, EIF1, HSP90AA1, RPLP0, RPS21, S100A6, TPT1, GRAMD1B, RPS27A, CALM2, RPS5, NQO1, RPS25, PFN1, IER3, RPS12,
RPS24, TOP2A, NAP1L1, RPS8, LANCL1, TM4SF1, SEMA3C, ROBO2, RAD21, WWOX, RPL34, RPS2, RPL7, MT2A, RPL30, RPS16, RPS20, ARL6IP1, BICC1, RPL35A, RPL26, AHR, COXFA4L3, NOP58, S100A9,
RPL23, RPL37, SEMA3A, RBM39, MYL12B, ITFG1, HSPD1, TAF1D, HMGB1, RPS23, RACK1, RPS15, SLC25A5, ZNF292, RPL11, TRA2A, RPL23A, ZFAND3, ASH1L, NNMT, ASPH, MKLN1, NRG1, SEPTIN7, RPLP2,
SRGN, S100A10, EFNA5, TAX1BP1, PSMD14, RAN, ADGRG6, TMEM123, TUBA1B, ARID4B, QKI, SLC38A2, RPL19, CAVIN1, RPL31, NCOA7, DENND4A, RPL5, RPL32, BIRC2, NEGR1, ENO1, SRGAP1, CENPF, CTNNB1
